# MAPK14 CPC005 HT29 24H:BRD-K91904471-001-01-6:10

Organism: Homo sapiens
Source: KEA3, L1000FWD kinase drug targets library
Content: genes that change under drugs that target the kinase (L1000)

Genes (454):
LRRC15 CTSS TAC1 AKAP13 AEBP1 ENPP1 FNTA AGR2 GPI WSB2 GALC CYB5A IFIT3 STK17B ALDH2 RGS10 ITIH5 SERINC5 COCH SCML1 WT1 BCL11A RIGI TNFSF10 TYROBP
GBE1 EPHA3 IGF1 DDX3Y KLF10 RBM34 IL27RA LAMA5 ADGRE5 YBX3 PRKCQ TMSB15A ZNF264 PAK1 IER5 ZCCHC8 KYNU SLC2A3 MAF GUSB GATA6 BEX1 ENPP4 AMDHD2 SOX13
STK10 MAP4K4 MSX1 KDM5D ACLY CPS1 CRISP3 IFI16 GALNT6 TRAPPC3 SS18 ARG2 SET TIAM1 CREB1 PAEP RSAD2 KRT23 CD69 PRPF6 ADAM12 GOLM1 MARCKS DNAJC10 HOXB7
C1QB DICER1 DACH1 THAP12 PLTP ANXA3 EDNRA DSP TMEM47 RAB11FIP2 WNT5A SLC12A2 S100P OAS1 GSTM3 CAV1 ATP1B1 ACAP1 TCTA EPS8 TMEM131 ST6GALNAC2 MMP3 TRANK1 NR4A2
LY6E ITM2A FABP6 PRAME EPYC FST SC5D PTPRO NEFM GPRC5B PFKP TSPAN31 HOXC6 TERF2 CCN3 FABP7 LYRM4 TMEM176B SIGLEC1 FLT3 MEGF9 SERPINF1 VDAC1 MAP7 MMP12
ECI2 TIMP1 PIK3IP1 CXCL10 MAB21L2 CA12 JCHAIN ARHGEF6 STK39 BCL6 ANOS1 EFHD1 ZBTB18 TFRC TDO2 COL1A1 MPO PKM HERC5 SCGB1D2 DNAJA3 TNFRSF21 C2CD5 PLXNB2 HOPX
HCLS1 NTRK2 CELF2 VCAN PDE1A VTCN1 COL10A1 NPAS2 ASCL1 SFN PCMTD2 MME IL1R2 FCER1G NKX3-1 BCAT1 FASTKD5 S100A11 HLA-DQA1 CDH6 NEB NBN OSBPL3 BASP1 DNMT3B
PFKFB3 VAMP1 CST7 EMP3 OASL AKR1B10 PTX3 ITGB4 CSRP2 SLPI TPR GRIA2 DPYSL3 MX2 COL8A2 CALML4 MDFIC STMN2 DEPTOR MN1 MX1 YTHDF1 SYNE3 LEF1 CXCL8
FXYD5 MRPL33 PTK6 RAB21 CCNF MALT1 ITGA5 VAV3 TNFSF4 PLCB1 NCALD CEMIP IGFBP2 PLAU BANK1 PAX5 SRPX IGFBP1 ADAP2 DIDO1 GAS1 LRRC17 ARFGAP1 S100B KCNN2
UAP1 GABBR2 EDF1 REG1A TMEM158 HOXB5 ANXA1 MEIS2 ABCC4 WASL CYP2C9 CERT1 GNG11 NT5DC2 FGF2 GPAA1 ANK2 NPY1R MARCKSL1 HSPA12A MUC16 MYCN CXCL5 WFDC2 RFC2
HSPA8 UBXN4 MS4A4A SPARC ITGB1BP1 HOXB6 RPL37A PEBP1 LGR4 MYH11 TAGLN RBPMS ZFP36L1 RETREG1 DNAJC12 E2F2 BOP1 LGR5 CEACAM8 VEGFA SLC4A4 DIRAS3 TRIB2 SDC3 RAB13
COMP WIF1 DAPK1 ZNF217 CHST15 RHOBTB3 OLFML3 FSD1 PDZK1IP1 PDGFC VSNL1 CD4 RPS4Y1 MEOX2 PCOLCE2 IDI1 GPX2 NGRN MARCHF6 AMD1 ADGRG6 SLC29A1 CALCA TRIM22 CPA3
MAP2K6 XIST PEA15 FBXL7 AK4 WDR45B SPAG1 VPS28 YES1 ATP6V0E2 ADD3 CASP7 ELP1 SNAP25 KCNN4 CD14 CD163 KCNJ15 HERPUD1 COL1A2 SPRY2 NID2 TXNDC9 IMPA2 HEBP1
EMP2 COL5A1 CCNB2 CLNS1A GDF15 IFI44L IFIT1 G0S2 CD9 SOX9 TRA2A NEFL NLRP2 ZIC1 PYCARD CD93 SMPDL3A EMP1 SULT1C2 CRYAB NELL2 LPAR6 APOD CHI3L1 SEMA4C
NFATC3 KAZN VAMP8 ACTG2 PLEKHF2 STK17A IRS2 UCHL1 KCTD14 COG7 SOX4 CLIC5 MYLK IKBKB KCNE4 ENOSF1 CD52 OAS2 ALDH3A1 TFAP2C MS4A6A MOCOS ALOX5 PIM1 ASPN
LRIG1 SERPINB3 EEF1A2 EPHB4 ODC1 TUBB2A CRIM1 SMYD2 CXCL9 RND3 PMEL HSD17B2 TAF4 UCKL1 ZNF512B LPL MMP11 CAMK2N1 RANBP2 CDC42EP4 IGL EEF1D MMP7 HAL MGAM
GLUL LYN STK32B NRN1 ST6GAL1 SNCA RAB4A RRBP1 PDGFRL CDC42EP3 ADA2 MAOB L1CAM PVALB PPBP ISLR UGCG PENK IGHM RPL39L HPCAL1 CLDN10 WARS1 FXYD6 FGF9
PPIF DDX60 MUC5AC LTF PPDPF TACC2 GATA3 ANO10 CD19 NBL1 C1QA PCP4 PTPRD MAFF TWSG1 LTB PEG10 CPSF1 ABCA1 DLC1 MTMR11 ARHGDIB COTL1 PBX1 GNG12
CYP1B1 CTSH KRT19 ELOB
